Gene list: Azithromycin (hydrate)_CFPAC-1
Species: Homo sapiens
Database: Harmonizome dataset Tahoe Therapeutics Tahoe 100M Perturbation Atlas
Description: Azithromycin (hydrate) perturbation in CFPAC-1 cell line (Tahoe Therapeutics)
Set type: drug perturbation
Association: gene-drug perturbation associations by differential expression of gene following drug perturbation
Measurement: gene expression by RNA-seq

Increased expression (100):
ITGA2 MT2A AKAP12 VMP1 BNIP3 TPT1 TXNIP RPS12 HSP90AB1 RPL23 APOL1 LAMA4 GOLGB1 DCBLD2 RPS2 TM4SF1 CSTB TFPI GAPDH RPL11 SLC25A37 DOCK5 LCN2 CSNK1A1 RPS8
LAMB3 TMF1 AREG PHF3 SMAD3 GOLM2 ARHGAP5 IFI6 CALM1 ANGPTL4 RPL21 GBE1 RPS3 NFE2L1 ATP1B1 CALM2 ERRFI1 PTPN14 NRIP1 TBC1D8 KLF6 RNF19A GPATCH2L ANO6 RPS7
MCL1 MKNK2 SGMS2 ADAM28 BCAR3 WWTR1 SH3KBP1 ZSWIM6 TMEM51 GOLGA4 BARX2 SACK1A RAPGEF2 PPP1R15A PLOD2 NPM1 BLZF1 COXFA4L3 RPS25 SPSB1 NAP1L1 TMCC3 DUSP5 SON DSCAM
RPL37A RSRP1 DUOX2 CD58 FAM110C SRSF5 ETS1 REST IFI44L ERN1 ZFP36 B4GALT5 MPZL2 ABCA5 RPL12 H1-2 AFDN ZC3H12C WDR26 NACA BZW1 WDPCP BOD1L1 MAPK8 IFIT2

Decreased expression (100):
- TMSB10 (thymosin beta 10)
- ERO1A (endoplasmic reticulum oxidoreductase 1 alpha)
- F3 (coagulation factor III, tissue factor)
- FTH1 (ferritin heavy chain 1)
- PTMA (prothymosin alpha)
- TMSB4X (thymosin beta 4 X-linked)
- MMP7 (matrix metallopeptidase 7)
- SCD (stearoyl-CoA desaturase)
- FUT8 (fucosyltransferase 8)
- PKM (pyruvate kinase M1/2)
- IGFBP3 (insulin like growth factor binding protein 3)
- S100A6 (S100 calcium binding protein A6)
- CP (ceruloplasmin)
- POTEF (POTE ankyrin domain family member F)
- RBPJ (recombination signal binding protein for immunoglobulin kappa J region)
- ACTG1 (actin gamma 1)
- PARD3 (par-3 family cell polarity regulator)
- MUC4 (mucin 4, cell surface associated)
- CD55 (CD55 molecule (Cromer blood group))
- RNF213 (ring finger protein 213)
- ARHGAP26 (Rho GTPase activating protein 26)
- VIM (vimentin)
- HLA-A (major histocompatibility complex, class I, A)
- TBL1XR1 (TBL1X/Y related 1)
- SYNE2 (spectrin repeat containing nuclear envelope protein 2)
- PGK1 (phosphoglycerate kinase 1)
- TSC22D2 (TSC22 domain family member 2)
- MAML2 (mastermind like transcriptional coactivator 2)
- BCAT1 (branched chain amino acid transaminase 1)
- EZR (ezrin)
- ANXA2 (annexin A2)
- ACTN4 (actinin alpha 4)
- SEMA3A (semaphorin 3A)
- LMO7 (LIM domain 7)
- HMGA1 (high mobility group AT-hook 1)
- HLA-B (major histocompatibility complex, class I, B)
- ADAM9 (ADAM metallopeptidase domain 9)
- LOC112694756 (uncharaterized LOC112694756)
- INPP4B (inositol polyphosphate-4-phosphatase type II B)
- TANC2 (tetratricopeptide repeat, ankyrin repeat and coiled-coil containing 2)
- ITGB1 (integrin subunit beta 1)
- RPL35A (ribosomal protein L35a)
- ASPH (aspartate beta-hydroxylase)
- GNB1 (G protein subunit beta 1)
- KDM5B (lysine demethylase 5B)
- AHNAK (AHNAK nucleoprotein)
- RAB6A (RAB6A, member RAS oncogene family)
- DTNA (dystrobrevin alpha)
- YWHAZ (tyrosine 3-monooxygenase/tryptophan 5-monooxygenase activation protein zeta)
- ZFAND3 (zinc finger AN1-type containing 3)
- MUC5AC (mucin 5AC, oligomeric mucus/gel-forming)
- CDK6 (cyclin dependent kinase 6)
- APLP2 (amyloid beta precursor like protein 2)
- PCDH7 (protocadherin 7)
- FNDC3B (fibronectin type III domain containing 3B)
- APP (amyloid beta precursor protein)
- DDX60L (DExD/H-box 60 like)
- PLAU (plasminogen activator, urokinase)
- RPLP1 (ribosomal protein lateral stalk subunit P1)
- SPAG9 (sperm associated antigen 9)
- TPM1 (tropomyosin 1)
- PICALM (phosphatidylinositol binding clathrin assembly protein)
- PTPN12 (protein tyrosine phosphatase non-receptor type 12)
- RCOR1 (REST corepressor 1)
- MACF1 (microtubule actin crosslinking factor 1)
- TMEM123 (transmembrane protein 123)
- GRB10 (growth factor receptor bound protein 10)
- TAPBP (TAP binding protein)
- PRKCA (protein kinase C alpha)
- INSIG1 (insulin induced gene 1)
- SLC7A11 (solute carrier family 7 member 11)
- IFI27 (interferon alpha inducible protein 27)
- HMGCS1 (3-hydroxy-3-methylglutaryl-CoA synthase 1)
- FLNB (filamin B)
- UBE2H (ubiquitin conjugating enzyme E2 H)
- DIP2C (DIP2 acetate--CoA ligase C (putative))
- KANSL1 (KAT8 regulatory NSL complex subunit 1)
- RTN4 (reticulon 4)
- NCKAP5 (NCK associated protein 5)
- TRIO (trio Rho guanine nucleotide exchange factor)
- GNAS (GNAS complex locus)
- STRN3 (striatin 3)
- TPM4 (tropomyosin 4)
- ITGA6 (integrin subunit alpha 6)
- CXCL8 (C-X-C motif chemokine ligand 8)
- CCNY (cyclin Y)
- HSPG2 (heparan sulfate proteoglycan 2)
- DST (dystonin)
- LPP (LIM domain containing preferred translocation partner in lipoma)
- HSPA5 (heat shock protein family A (Hsp70) member 5)
- ARPC2 (actin related protein 2/3 complex subunit 2)
- SLC2A1 (solute carrier family 2 member 1)
- NPEPPS (aminopeptidase puromycin sensitive)
- SLC4A4 (solute carrier family 4 member 4)
- ANXA11 (annexin A11)
- LMNA (lamin A/C)
- HSP90B1 (heat shock protein 90 beta family member 1)
- RASAL2 (RAS protein activator like 2)
- AFF4 (ALF transcription elongation factor 4)
- SEMA4B (semaphorin 4B)
